Organism: Mus musculus
Source: Enrichr library SysMyo Muscle Gene Sets
Set type: genes differentially expressed in disease samples or models against controls
Resource: http://sys-myo.rhcloud.com/

Up-regulated or higher (145):
Lcmt1, Icam1, Grm1, Rock2, Stmn2, Pkdrej, Ca11, Rab11fip5, Klhl41, Tbx5, Apeh, Hk1, Dct, Alpk2, Bckdk, Perm1, Fgf18, Mr1, Fgf16, Srf, Pik3ip1, Zfp346, Nppa, Gltp, Tmem256,
Kiz, Chgb, Stag1, Clip1, Lypd2, Lgr4, Phkg1, Ggn, Upb1, Stk39, Syt12, Ahrr, Tnip1, AI317395, B630019K06Rik, Gm9899, Ifrd1, Nfil3, Cmya5, Shld1, RP23-425N12.2, Nsmce1, Oscp1, Zc3h6, Lman1l,
Rfx5, Mrpl16, Drc3, Brd7, Gfra4, Enkur, Bzw2, Slc17a7, Pde1c, 6230400D17Rik, L3mbtl3, Mafk, Rapgef1, Inafm2, Pmpca, Fam76a, Gab1, Adamtsl5, Tspyl4, Slc15a4, Dusp18, Txlnb, Vps16, Usp13, Large1,
Msl3, Abr, Slc22a23, Cyp39a1, Gde1, Klhl40, Plpp6, Spata24, Cradd, St3gal1, Snrnp35, Lyrm9, AI506816, Pcp4l1, Ccdc122, Dnaja4, Ube2ql1, Cpeb3, Ldhd, Hsf2bp, Pank1, Pbld2, 9230111E07Rik, Fam81a, 2010320M18Rik,
H2az2, Hsp25-ps1, T2, Ano10, 6820408C15Rik, Bbs2, Uvrag, Sik3, Flnc, Fam174b, Irs2, Stk40, Phactr3, Ctla4, Myo1g, Cfap119, Snrpn, Srebf1, Pdcd4, Ifit1bl1, H1f2, Pigp, Mpzl3, Wars1, 4930512H18Rik,
Qsox1, Prxl2a, Bgn, Dym, Scin, 2900052N01Rik, BC022687, Tcp11l2, P2rx5, Stim1, Extl1, Nt5c3, Tsc22d3, Rpa1, Zswim7, Sgcg, Rcan2, Foxo4, Epn3, H2bc4

Gene list: MGS941 Murine age8wk heart PTIP deletion with tamoxifen injection v WT GSE20570
Study: GSE20570
